# CPC001 VCAP 24H-ag 825-10.0

Organism: Homo sapiens
Source: Enrichr library LINCS L1000 Chem Pert
Set type: genes differentially expressed after treatment with a drug or compound
Resource: https://clue.io/

Up-regulated or higher (4):
- CRYZ (crystallin zeta)
- BCAT1 (branched chain amino acid transaminase 1)
- CALM1 (calmodulin 1)
- CTNNA1 (catenin alpha 1)

Down-regulated or lower (7):
- AKIRIN2-AS1
- ARHGAP35 (Rho GTPase activating protein 35)
- FAM153A (family with sequence similarity 153 member A)
- ID4 (inhibitor of DNA binding 4)
- KIAA0509
- TCF12 (transcription factor 12)
- WASHC3 (WASH complex subunit 3)
